ETV6 (DataSet_01_91)
Homo sapiens, KnockTF

Method: differential expression after knockdown or knockout of a transcription factor or cofactor; direction is not given

Most changed genes, in the source's order (500):
LMTK3 MMP9 MT1F ETV6 EIF3CL CREG1 CTSG NOMO3 MT2A MT1A MT1X DPEP1 H4C3 RGS1 HSD17B7 KRT72 PRSSL1 RYBP CD82 SH3GLB2 TUBG1 BOLA3 FASN IGLL1 RAPGEF2
MT1H TMEM41A ENSA LAIR2 HP1BP3 LOC100190938 SLC33A2 IVD ZNF689 LOC723972 MYT1 CNN2 CBX6 TFPI LMOD3 ENOSF1 BMS1P1 LOC100128505 EPAS1 POTEE HS6ST1 PLAC8 MEF2C SERPINE2 FLI1
LOC728640 SHROOM4 TRA2A AHCYL1 SLC71A3P CAV1 MBD4 TSC22D3 BIRC7 NET1 CLASP1 KLHL24 AHSA1 LOC440704 LRWD1 LOC100128288 UBE4A SLC38A1 SFXN1 BCKDK SVOPL CTSW CD248 CARM1 NUTF2
TSPAN5 LYRM2 BACE2 PSMC4 IKZF1 HNRNPA3 PABIR2 PER3 DDIT4 CLDN5 FOXRED2 PSMB8 GALK1 IFI6 UHRF1 GOLIM4 TRIB1 KAT2A FKBP4 NUCKS1 IL18RAP FLNA DENND4B CHCHD4 H2AZ2
RFESD SORD DUSP19 LEPROT RPL23A SUMF2 RASD2 FCGRT SLC1A5 HES1 PDIA6 AKIRIN1 TENT4B MIR586 PLCH1 SLC44A1 FCHSD2 MIR1228 B3GALNT2 RNASEH1 LGALS1 LBR RXRA RNU11 ACTG2
TSPAN33 ALDH1A2 CCDC137 DUSP1 CHRNB1 NBEAL2 ZNF486 TBC1D9 YIPF6 BRD3 PES1 CDR2L IL18 CD3G GPSM3 FCER1A AFF2 PHIP KRT9 ZSWIM8 BARD1 ABRAXAS1 WDR1 PRPF40A ZBTB42
TSPOAP1 PCED1B FLJ43681 CDK2 CNTRL TLE1 PLEKHF1 NAMPT RCC1 SUPT6H SMU1 ZCCHC3 TRIM8 RAB9A TUBB2A FOXM1 SND1 PRPF6 MAP7D1 AGO2 NOTCH1 GTF3C5 EMP3 PPP1R21 MFGE8
JARID2 CDC5L PELI2 HUWE1 TNIP2 PCOLCE2 ARHGAP45 NIP7 FLJ35390 FCMR SLC25A10 PDHA1 CCDC125 PTPRC RPUSD3 MCM7 KLHL23 LOC100132247 YEATS2 ACKR2 TNFRSF1B ACTG1 TOP1P2 ENO3 ABCB10
EPM2AIP1 GNAQ PTPRN2 SLC25A40 PIAS4 DGCR2 ACKR3 PRR11 XPO7 RAPGEF6 LMNB1 EP400 QPRT LOC729603 PCMTD1 PGAM1 GPHRA AUH EHD1 ASPM SNRPD3 TLK1 MAPK14 INPP4B LOC348840
ALPP NKTR TDG RERE AMH PFKFB4 RPS6KB2 DERA TRUB1 MAEA ZNF664 ARFGEF1 SETDB1 EOMES NCR3 AP1S2 ARHGAP11B LIMS2 DYNC1H1 IQGAP1 SRGN CEP57 SESN1 H1-10 TRIP12
PTGER2 LOC645332 CXADR SKAP2 ESCO1 GNAI2 KIDINS220 LOC91316 R3HCC1 RBM42 TMED2 SLC16A10 HLX DHX33 TM7SF3 PLCB2 CUEDC1 FHL1 GOLGA4 LMBR1 HERC1 RPS7 RCOR2 MIF4GD DIMT1
SH3PXD2A F2R TMEM107 NRROS AUTS2 DUS1L RTN4R NDE1 LMO4 CTR9 BATF GNG2 ANP32A MCM2 HDDC2 SKP2 GOLGB1 SPIRE1 CIRSR SETD1A NUP214 DDB1 MRPL20 ZNF282 SPEN
CHST13 SNORA32 TAP2 PTPRD CENPT FNBP4 WNT3 HOXB7 E2F1 SNORD113-1 PAN3 CD53 ZNF787 TP53INP1 HCST NFKBIA AVPI1 DPYD ZNF593 SPATA20 CHCHD10 ATF5 RUVBL2 GIMAP1 RABL3
ARFGAP1 STMN3 GBF1 RSBN1 SH2B3 ITGAM SMC3 IGFBP7 SLC75A1 ZZEF1 INPP5D LOC389765 DUT YIF1A LIX1L ATAD3B OGG1 TM9SF4 BUB1B EIF2AK2 CHURC1 ZC3H12B TP53I13 CALHM2 SASH3
URM1 CCNJL NKD2 FOCAD MPDU1 KNTC1 PLXNB1 ERCC5 SNORD46 HECTD1 DOCK8 TGFA VKORC1L1 STRIP1 ZNF549 NMNAT3 LARP6 CABIN1 IDH1 XAB2 LOC100128098 UPF1 PUM2 KLF2 WDR54
LOC147727 HNRNPL PI4KAP2 CD44 SDF2L1 TCF3 ZNF512 ZNF777 ETS2 RGPD8 CDT1 ITPK1 LHFPL6 MARF1 PROS1 TRAPPC9 GMNN PHF3 WEE1 ZUP1 MTMR6 XPOT HACD4 LIG1 TPP1
NPTX2 JADE1 USP10 PELP1 RNF212 PCF11 CYTH1 SEC16A HSPE1 EFNB1 CCBE1 PPP1R10 SLC1A4 FAM107B TMEM17 NOL8 BLVRA CPA3 SSTR2 ALPK1 L2HGDH LOC90586 POLQ HERC2 PFKP
ZNF248 DHX38 TUT4 FAM117A NEK7 PPM1G CWC22 YPEL1 KLF6 LOC729082 DAGLB FHOD1 PSMC1 CHPT1 SLC39A10 INTS3 SCPEP1 GPHRB EEF1A2 OSBPL7 SCAP CD81 CCDC106 SLC71A2 TCEA3
OPA1 AIMP2 GOLPH3L SPTAN1 PTPRS RAB22A LPAR5 SNRK NMRAL1 TMEM106A F12 WDR62 TMEM205 KRABD3 TESPA1 SYPL1 SSH2 ARHGAP19 TAP1 NMB TMEM237 CHMP1A IER3IP1 B4GALT3 PTH2
CCND3 CTNNA1 PIP5K1C FBXO8 SUPT5H NECTIN3 UGCG AKNA PTPMT1 MDFIC NBR2 CHMP3 GPR180 MAGOH AEBP1 ZNF827 SETBP1 PDS5A CBL SLC38A2 NLK XPO4 ACY1 UBE2L6 CBLB
